# LJP005 MCF10A 24H-withaferin-a-10

Organism: Homo sapiens
Source: Enrichr library LINCS L1000 Chem Pert
Set type: genes differentially expressed after treatment with a drug or compound
Resource: https://clue.io/

Up-regulated or higher (146):
- RNASET2 (ribonuclease T2)
- DNAJB9 (DnaJ heat shock protein family (Hsp40) member B9)
- TUBB2A (tubulin beta 2A class IIa)
- SERPINE1 (serpin family E member 1)
- IGFBP3 (insulin like growth factor binding protein 3)
- GJA1 (gap junction protein alpha 1)
- MMP10 (matrix metallopeptidase 10)
- GULP1 (GULP PTB domain containing engulfment adaptor 1)
- NUDT9 (nudix hydrolase 9)
- ATF3 (activating transcription factor 3)
- MYL9 (myosin light chain 9)
- H1-2 (H1.2 linker histone, cluster member)
- CDH3 (cadherin 3)
- COMP (cartilage oligomeric matrix protein)
- SQLE (squalene epoxidase)
- MMP1 (matrix metallopeptidase 1)
- CST1 (cystatin SN)
- NR4A1 (nuclear receptor subfamily 4 group A member 1)
- ADAM12 (ADAM metallopeptidase domain 12)
- ANXA5 (annexin A5)
- BAG3 (BAG cochaperone 3)
- IRF7 (interferon regulatory factor 7)
- MSMO1 (methylsterol monooxygenase 1)
- IER5 (immediate early response 5)
- ID2 (inhibitor of DNA binding 2)
- CYB5R2 (cytochrome b5 reductase 2)
- P4HA2 (prolyl 4-hydroxylase subunit alpha 2)
- INHBB (inhibin subunit beta B)
- HGD (homogentisate 1,2-dioxygenase)
- KCTD5 (potassium channel tetramerization domain containing 5)
- CCR7 (C-C motif chemokine receptor 7)
- H2BC12L (H2B clustered histone 12 like)
- HMGCS1 (3-hydroxy-3-methylglutaryl-CoA synthase 1)
- IFI27 (interferon alpha inducible protein 27)
- CALML5 (calmodulin like 5)
- ATF4 (activating transcription factor 4)
- IER2 (immediate early response 2)
- SCUBE2 (signal peptide, CUB domain and EGF like domain containing 2)
- EBP (EBP cholestenol delta-isomerase)
- H2BC7 (H2B clustered histone 7)
- VAT1 (vesicle amine transport 1)
- YPEL5 (yippee like 5)
- GADD45B (growth arrest and DNA damage inducible beta)
- CD9 (CD9 molecule)
- SCGB1D2 (secretoglobin family 1D member 2)
- S100A10 (S100 calcium binding protein A10)
- IGHD (immunoglobulin heavy constant delta)
- TFPI2 (tissue factor pathway inhibitor 2)
- KLK10 (kallikrein related peptidase 10)
- ACAT2 (acetyl-CoA acetyltransferase 2)
- BTG1 (BTG anti-proliferation factor 1)
- HMGCS2 (3-hydroxy-3-methylglutaryl-CoA synthase 2)
- HSPH1 (heat shock protein family H (Hsp110) member 1)
- SEL1L3 (SEL1L family member 3)
- CAPG (capping actin protein, gelsolin like)
- SERPINA3 (serpin family A member 3)
- DPYSL3 (dihydropyrimidinase like 3)
- BAMBI (BMP and activin membrane bound inhibitor)
- ISG15 (ISG15 ubiquitin like modifier)
- PTN (pleiotrophin)
- PPP1R15A (protein phosphatase 1 regulatory subunit 15A)
- AQP3 (aquaporin 3 (Gill blood group))
- TPM1 (tropomyosin 1)
- FOSB (FosB proto-oncogene, AP-1 transcription factor subunit)
- EGR1 (early growth response 1)
- ARMCX6 (armadillo repeat containing X-linked 6)
- JMJD6 (jumonji domain containing 6, arginine demethylase and lysine hydroxylase)
- STC1 (stanniocalcin 1)
- VTCN1 (V-set domain containing T cell activation inhibitor 1)
- CTH (cystathionine gamma-lyase)
- SCGB2A2 (secretoglobin family 2A member 2)
- ISG20 (interferon stimulated exonuclease gene 20)
- ECM1 (extracellular matrix protein 1)
- PENK (proenkephalin)
- CHAC1 (ChaC glutathione specific gamma-glutamylcyclotransferase 1)
- HMOX1 (heme oxygenase 1)
- JUN (Jun proto-oncogene, AP-1 transcription factor subunit)
- AGR2 (anterior gradient 2, protein disulphide isomerase family member)
- IGFBP5 (insulin like growth factor binding protein 5)
- JUNB (JunB proto-oncogene, AP-1 transcription factor subunit)
- GSTA1 (glutathione S-transferase alpha 1)
- DNAJB2 (DnaJ heat shock protein family (Hsp40) member B2)
- TGFBI (transforming growth factor beta induced)
- SPP1 (secreted phosphoprotein 1)
- S100A2 (S100 calcium binding protein A2)
- SULF1 (sulfatase 1)
- PLPP3 (phospholipid phosphatase 3)
- HSPA6 (heat shock protein family A (Hsp70) member 6)
- COL9A3 (collagen type IX alpha 3 chain)
- PKIA (cAMP-dependent protein kinase inhibitor alpha)
- COL8A2 (collagen type VIII alpha 2 chain)
- KLK11 (kallikrein related peptidase 11)
- TSPAN13 (tetraspanin 13)
- JCHAIN (joining chain of multimeric IgA and IgM)
- GPX3 (glutathione peroxidase 3)
- DUSP1 (dual specificity phosphatase 1)
- GEM (GTP binding protein overexpressed in skeletal muscle)
- HBEGF (heparin binding EGF like growth factor)
- IGKV1-5 (immunoglobulin kappa variable 1-5)
- AOC1 (amine oxidase copper containing 1)
- LPXN (leupaxin)
- STC2 (stanniocalcin 2)
- NELL2 (neural EGFL like 2)
- CDKN1A (cyclin dependent kinase inhibitor 1A)
- KCNJ16 (potassium inwardly rectifying channel subfamily J member 16)
- H2BC9 (H2B clustered histone 9)
- FN1 (fibronectin 1)
- FOS (Fos proto-oncogene, AP-1 transcription factor subunit)
- VOPP1 (VOPP1 WW domain binding protein)
- REEP1 (receptor accessory protein 1)
- H2BC8 (H2B clustered histone 8)
- H2BC12 (H2B clustered histone 12)
- INSIG1 (insulin induced gene 1)
- DUSP2 (dual specificity phosphatase 2)
- THBS4 (thrombospondin 4)
- CIRBP (cold inducible RNA binding protein)
- IGKC (immunoglobulin kappa constant)
- HSPA1A (heat shock protein family A (Hsp70) member 1A)
- H3-3B (H3.3 histone B)
- SRGN (serglycin)
- H2BC5 (H2B clustered histone 5)
- EPHA3 (EPH receptor A3)
- CADM1 (cell adhesion molecule 1)
- CCN1 (cellular communication network factor 1)
- FHL1 (four and a half LIM domains 1)
- XBP1 (X-box binding protein 1)
- GPRC5A (G protein-coupled receptor class C group 5 member A)
- INHBA (inhibin subunit beta A)
- KLF4 (KLF transcription factor 4)
- CALB1 (calbindin 1)
- IGL (immunoglobulin lambda locus)
- CLIC3 (CLIC family member 3)
- IGLL3P (immunoglobulin lambda like polypeptide 3, pseudogene)
- TPBG (trophoblast glycoprotein)
- APOD (apolipoprotein D)
- CSRP2 (cysteine and glycine rich protein 2)
- GNG11 (G protein subunit gamma 11)
- ABCG2 (ATP binding cassette subfamily G member 2 (JR blood group))
- MLLT11 (MLLT11 transcription factor 7 cofactor)
- HERPUD1 (homocysteine inducible ER protein with ubiquitin like domain 1)
- CRYAB (crystallin alpha B)
- PMAIP1 (phorbol-12-myristate-13-acetate-induced protein 1)
- CKB (creatine kinase B)
- DNAJB1 (DnaJ heat shock protein family (Hsp40) member B1)
- SFN (stratifin)
- CTTN (cortactin)

Down-regulated or lower (109):
LPGAT1, CSE1L, REV3L, SEH1L, RANBP2, SPTAN1, DDHD2, SCARB2, IL1RAP, PAXBP1, AKAP11, EIF1AX, B4GALT5, PRKDC, FKBP5, HEATR1, SACM1L, HOXA5, TMEM123, NFIB, SPTBN1, SMC1A, VPS13C, CELF2, RDX,
RAD21, G3BP2, ATR, MRTFB, DUSP6, ZEB1, DHX9, PSTPIP2, ELP1, PLEKHA1, ARFGEF2, ASPH, LRPPRC, WDR3, AASDHPPT, ATMIN, CPNE3, CDC20, KAT6A, CENPF, OAT, MYH10, BTBD3, TMEM135, YME1L1,
NEK7, PDS5A, FAM120A, CPD, IPO7, ANP32E, SERBP1, ABCE1, CCNA2, JAG1, HS2ST1, S100A8, ANPEP, KAZN, ACTR2, MACF1, EIF2S3, S100A9, CUL5, IARS2, TMX1, ARHGEF12, HES1, NFKBIA, LBR,
PUM2, TMF1, TMX4, ASPM, CD46, BMI1, THAP12, ADAM9, EIF2AK2, TOP2A, MKI67, FMR1, LANCL1, ASCC3, SPEN, MYC, SKP2, ADAM10, ATP13A3, AGPAT5, FBN2, RRP1B, PIK3R4, ERLIN2, PTPN11,
ARPP19, SYNCRIP, ME2, DMXL2, SNX10, TCF7L2, LAPTM4B, ADORA2B, PPP2R1B
